Organism: Homo sapiens
Source: Enrichr library LINCS L1000 Chem Pert
Set type: genes differentially expressed after treatment with a drug or compound
Resource: https://clue.io/

Up-regulated or higher (38):
AXIN1 SYK GNAQ DCAF6 ATF2 CACNA1I CDH10 AK2 KYAT3 CAT SNCA DPY19L2P2 BZW1 AOC2 ITCH FOXC2 SLC38A7 RITA1 XBP1 BUB1 IQGAP1 HEXIM1 DICER1 SRC CHMP6
FTSJ1 GDI2 DYNC2LI1 DIPK2B ARID5B GUCY1A2 CHD8 NRP1 GADD45A AKR1C3 IKBKB ADH5 PRX

Down-regulated or lower (71):
ACOT9, ACSBG1, ACSL5, ACTL7B, ACTL8, AGK, AGRN, ALDH4A1, AMZ2, APOBEC3A, ATP2A3, ATP2C1, ATRX, AURKA, AZU1, BAX, BAZ2A, BCAT1, BLCAP, CASP6, CCNA2, CD84, CDC42, CLSPN, COCH,
COPB2, CREB1, CSNK1A1, CSNK1G1, CST8, CYP1A2, DACT1, DCHS2, DHRS7B, DPT, EIF3G, ETHE1, FABP6, FBXO11, FERMT2, FLT1, GAL, GPER1, GPR161, H2BC8, HDGFL3, HDLBP, HOXB8, ICAM3, IGFALS,
KARS1, KCNJ13, KCNJ14, KPNB1, MAPK9, ME2, MOG, NUP205, NUP210, P2RY13, PAFAH1B1, PGRMC1, PIGK, PROS1, RETREG2, SLC35F2, SMARCA4, SMNDC1, STC1, TARBP1, TRAPPC6A

Gene list: CPC004 VCAP 24H-sb 218078-10.0
